Organism: Homo sapiens
Source: Enrichr library LINCS L1000 Chem Pert
Set type: genes differentially expressed after treatment with a drug or compound
Resource: https://clue.io/

Up-regulated or higher (43):
- ADH5 (alcohol dehydrogenase 5 (class III), chi polypeptide)
- AFF1 (ALF transcription elongation factor 1)
- AK2 (adenylate kinase 2)
- AKT1 (AKT serine/threonine kinase 1)
- ASMTL (acetylserotonin O-methyltransferase like)
- ATF1 (activating transcription factor 1)
- ATP2B1 (ATPase plasma membrane Ca2+ transporting 1)
- ATXN2L (ataxin 2 like)
- BICD2 (BICD cargo adaptor 2)
- CAPN10 (calpain 10)
- CEP76 (centrosomal protein 76)
- CLN5 (CLN5 lysosomal BMP synthase)
- CMAS (cytidine monophosphate N-acetylneuraminic acid synthetase)
- CPD (carboxypeptidase D)
- CRYZ (crystallin zeta)
- DCAF11 (DDB1 and CUL4 associated factor 11)
- DLEC1 (DLEC1 cilia and flagella associated protein)
- DNAH3 (dynein axonemal heavy chain 3)
- DPT (dermatopontin)
- FERMT2 (FERM domain containing kindlin 2)
- GABRR2 (gamma-aminobutyric acid type A receptor subunit rho2)
- GADD45B (growth arrest and DNA damage inducible beta)
- GHR (growth hormone receptor)
- GLI2 (GLI family zinc finger 2)
- GPR22 (G protein-coupled receptor 22)
- GRM4 (glutamate metabotropic receptor 4)
- GRN (granulin precursor)
- GUF1 (GTP binding elongation factor GUF1)
- HAVCR1 (hepatitis A virus cellular receptor 1)
- HNRNPH3 (heterogeneous nuclear ribonucleoprotein H3)
- IDUA (alpha-L-iduronidase)
- JMJD7 (jumonji domain containing 7)
- LAMP2 (lysosome associated membrane protein 2)
- LONP2 (lon peptidase 2, peroxisomal)
- MFNG (MFNG O-fucosylpeptide 3-beta-N-acetylglucosaminyltransferase)
- MYO1F (myosin IF)
- NKAPD1 (NKAP domain containing 1)
- NVL (nuclear VCP like)
- SLC5A6 (solute carrier family 5 member 6)
- SNCA (synuclein alpha)
- TANC2 (tetratricopeptide repeat, ankyrin repeat and coiled-coil containing 2)
- TBC1D1 (TBC1 domain family member 1)
- ULK2 (unc-51 like autophagy activating kinase 2)

Down-regulated or lower (12):
- DTNB (dystrobrevin beta)
- BABAM2 (BRISC and BRCA1 A complex member 2)
- CIB2 (calcium and integrin binding family member 2)
- DAXX (death domain associated protein)
- ATP9B (ATPase phospholipid transporting 9B)
- MRPL19 (mitochondrial ribosomal protein L19)
- CDK10 (cyclin dependent kinase 10)
- PPP2R5A (protein phosphatase 2 regulatory subunit B'alpha)
- HFE (homeostatic iron regulator)
- ECEL1 (endothelin converting enzyme like 1)
- EML3 (EMAP like 3)
- SESN1 (sestrin 1)

Gene list: CPC008 PC3 24H-kuc104233 kuc104233n-10.0
